Gene set: Jun KO mouse GSE27028 sample 1516
Species: Mus musculus
Database: Enrichr library Gene Perturbations from GEO
Study: GSE27028
Set type: genes differentially expressed after knockdown, knockout, mutation or overexpression of the named gene
Resource: http://www.ncbi.nlm.nih.gov/geo/

Up-regulated or higher (305):
2510002D24Rik, 9330175E14Rik, Abcc1, Ackr2, Aco1, Adgre5, Adss1, Agpat4, Ahcyl2, Aim2, Akip1, Akr1c12, Apba1, Apobec1, Arhgap42, Arid5b, Armcx3, Atox1, Atp2a3, Atxn1, B3galt5, Bag3, Bambi, Bche, Bex3,
Bmf, Bmyc, Btbd2, Ca13, Ca2, Card11, Cbr1, Ccl6, Ccl9, Ccr7, Cd19, Cd72, Cd74, Cdk6, Cdkn1a, Cdkn2a, Cep15, Cep170b, Cep70, Champ1, Chd3, Chpt1, Chst11, Ckap4, Clcf1,
Clgn, Cmtm8, Coro2a, Cpeb2, Cpne2, Cpne3, Csprs, Ctse, Cul7, Cyb5a, Cyfip2, D630039A03Rik, Dcxr, Ddx3y, Decr1, Dhrs3, Dnajc6, Dock7, Dock8, Dtx4, E2f6, Egln3, Eif1ad7, Eif2s3y, Eif5a2,
Emb, Emid1, Eng, Enpep, Epha2, Epop, Ext1, Fads2, Fads3, Fam234b, Fcgr3, Fgd2, Fgl2, Fhl1, Fndc3a, Foxf2, Frmd4b, Fstl1, Fuom, Fxyd5, Gapt, Gcm2, Gcnt1, Rgs16, Gimap3,
Gldc, Glmp, Gm10351, Gm3579, Gm3893, Gm525, Gm8050, Gnai1, Gng12, Golm1, Gpat2, Gpr132, Gramd2b, Grb7, Gsn, Gtf2ird1, Gvin1, H19, H2-DMa, H2-Q6, H2-Q8, Haao, Hexa, Hk1, Hmga1,
Hmox1, Dap, Icosl, Ifitm1, Ifitm3, Ifna16, Igf2r, Igfbp4, Igsf5, Il2ra, Ipo4, Itga6, Itga9, Itpk1, Jun, Kctd15, Kdm5d, Ksr1, Laptm5, Lck, Lcp2, Ldaf1, Ldlrad4, Lgr4, Lhfpl2,
Lifr, Limk1, Lmo7, Lpxn, Ly6a, Ly6c1, Map2, Mc1r, Mdfi, Mfsd2a, Mgst1, Micall2, Mir675, Mmp14, Mtmr10, Myl4, Naga, Nedd4l, Neto2, Nlrp1a, Npepl1, Nqo1, Nsun3, Ogfrl1, Ophn1,
Or5h22, Or5w11, Otub2, Padi2, Palm, Pde5a, Pdlim1, Pea15a, Pepd, Per2, Phka1, Phlda3, Pipox, Pja1, Plekha8, Plekhb2, Plod2, Plscr1, Plscr4, Plxna2, Plxnd1, Poglut1, Pomgnt2, Ppp2r3a, Prdm5,
Prkcg, Psrc1, Ptgir, Ptk2b, Ptpn21, Ptpn22, Pttg1, Rab32, Rab39b, Radil, Radx, Rai14, Rasgrp1, Rbms3, Retreg1, Rgs1, Rgs10, Rhobtb3, Rhox4d, Rhox5, Rimkla, Rassf4, Ripk3, Rmdn1, Rnf130,
Rnf227, Rpgr, Rplp2, Rprm, Rps6kc1, Rtn4rl2, S100a1, Sbk1, Cd36, Sdc1, Sema3a, Sema5b, Sema7a, Spp1, Sh2d1b1, Slc14a1, Slc15a2, Slc17a8, Slc18b1, Slc22a15, Slc25a53, Slc27a1, Slc29a3, Slc35f2, Slc39a11,
Slc47a2, Slc49a4, Smim24, Smim41, Sp100, Spib, Sptbn1, Ssc5d, St3gal4, St3gal5, Stard10, Syde1, Tasl2, Tbc1d9b, Tbrg1, Tceal9, Tdrkh, Tes, Thbd, Tmbim4, Tmc7, Tmem108, Tmem41a, Tmem63a, Tmt1a3,
Tnfrsf10b, Tph1, Tsc22d1, Tspan12, Tspan4, Ttc39c, Tuba8, Tubb3, Tubb6, Ubqln2, Unc13d, Uty, Vat1l, Vkorc1, Vrtn, Xylb, Zc3h12d, Zfhx3, Zfp182, Zfp27, Zfp462, Zfp623, Zfp709, Zfp759, Zfp770,
Zfp882, Zfp938, Zfp979, Zfp986, Zhx2

Down-regulated or lower (295):
Ms4a4c, Mt1, Snord22, Txndc17, Mir669a-2, Satb2, Lyplal1, Camk2b, Slamf7, Gabra3, Trgv1, Ms4a6b, Igsf9, Or7g19, Or5an11, Ifi30, P2rx7, Atp2b4, Cth, Gpr34, Prkcq, Slc15a3, Mir465, H2-Ab1, Zmpste24,
Defa26, Gdpd1, Dgke, Pdcd4, Hacd1, Rps4l, H2bc26, Rnf125, Gstm1, Pctp, Tmem98, Igh-VX24, Zfp763, Or14j6, Apobec3, Mir467b, Cyp2c38, Cldn34c1, Cd55, Tmem255a, Hbb-b1, Ano10, Trim13, Tpcn1, Mcts1,
Ociad1, Slc75a1, Rpl39l, Garem1, Dst, St6galnac2, Epha5, Mrc1, Slfn8, Raet1e, Tnfrsf19, Cetn3, Ighv1-26, Ldlrad3, Map7, Pygm, Rbm8a2, Zfpm2, Prkar2a, Tasor, Myh10, Gnpda2, Colec12, 4930522L14Rik, P2ry12,
Hs3st2, Gpr65, Defa24, LOC100038422, Rag2, Vmn2r85, Osbpl8, Nsg2, Zbtb10, Gm20747, Ccdc90b, Trgv4, Pla2g7, Zfp951, Galc, Cd38, Tle5, Raet1d, Ubtd2, Lpl, Ifngr1, Tmem47, Samd9l, Megf10, Gimap4,
Cdh17, Stox2, Sult1d1, Pla2g2f, Or6c217, D17H6S56E-5, Sytl2, Bbs7, Slc22a29, Klri1, Zfp518a, Serpinb1a, Igf1, Trib3, Slc25a13, Spry4, Filip1, Zfp781b, Tuba1a, Vmn1r159, Septin10, Uchl1, N4bp2, Tbc1d19, Cpxcr1,
Zcwpw1, Fn1, BC018473, A530040E14Rik, Lix1l, Alkbh2, Gm8159, Sema4b, Celsr1, Casd1, Rhox4e, Iftap, Gm14305, Uaca, Bex6, Btla, Lin28b, 2900060B14Rik, Kif3a, Selenop, Ccr2, Rabgap1l, Hgfac, Lrrc8d, Capsl,
Csta1, Camk4, Mt2, Trim25, Rtn1, Trappc2, Crim1, Sema5a, Vmn1r22, Trim32, Zfp318, Snord68, Bscl2, Gm3636, Ctnnd1, GMCL1L, Arhgap5, Tac4, Or8k37, Prickle3, Gulp1, Elovl4, Marcks, Akr1e1, Vmn1r143,
Tmlhe, Zbtb35, Tmsb10, Hlx, Gvin-ps5, Cd244a, Depdc7, Dyrk4, Or8j3c, Dntt, Insl6, Nmrk1, Gria2, Snx10, Lhfpl1, Ppargc1a, Or5h24-ps1, Csgalnact2, S1pr1, Il27ra, Pcdh11x, Osr2, Mir466, Slc6a9, Gja1,
Clybl, Hmgn3, LOC435333, Gm3002, Cd84, Scel, Snord15a, Ccr5, Ncs1, Lyz2, Olig3, Tlr7, Arl10, Lhx2, Hbb-bt, Zfp81, Gm3020, Ssty2, Rag1, Or51f1e, Atp13a3, Usp11, Mela, Tspan15, Rps6ka6,
Xk, Zfp422, Serpinb6b, Usp51, Gpt2, Speer6-ps1, Cyp7b1, Scrn2, Zfp948, Mvp, Cyyr1, Speer3, Tspan3, P2ry13, Nt5c3b, Ckb, Or4f14, Bdh1, Mgat4a, Slamf9, Vmn1r180, Fzd6, Capn1, Zfyve9, Mir9-2,
4930433N12Rik, Cmpk1, H2-T22, Egr1, Ift70b, Plac9, H2bc18, Acy3, Ryr2, Gm1604b, Prl2c3, Tcf7l1, Apbb2, Ccnd1, Nt5e, Snord73b, Vmn1r9, Tspan8, Ethe1, Gm9805, Frmd6, Nt5c2, Dleu2, Gm17449, Eps8,
Cnrip1, 2700099C18Rik, Hoxb8, Tlr6, Maged1, Pla2g4a, Pdk3, Raet1a, Gk, Rbp2, Raet1b, Plscr2, Dhx40, Vmn2r105, B3galt1, Pcgf6, Gm2897, Lrpap1, Gm20877, Snora74a
